Organism: Mus musculus (genes given as human orthologs)
Source: ChEA3 benchmark signatures
Content: genes that go down after a single transcription factor is knocked out, knocked down or overexpressed (GEO study)

Genes (253):
CHMP2A, JUND, EIF3K, POLD4, ATP5F1E, HSPA5, HSP90AB1, IRF8, RPL4, PTEN, MBD4, TRAF3IP2, ALDH2, TNK2, POLR2G, RPL27, BLVRB, ATM, HMGN1, MRFAP1, PTPN6, RGS10, NPM1, CALM1, RPS26,
TEC, CD93, CD37, TRIM17, LYN, DNAJA1, RPS15, DYNLT3, RERE, RPL19, STAMBPL1, RPL41, TMEM50B, BTG1, RPL8, MYCBP2, SESN3, EIF3D, RPL36, RHOB, TNFRSF13C, RGS2, FRYL, IL12A, JUN,
ALDOA, PLCG2, ARPC5L, NDUFS8, CD74, GGA2, PABPC1, NPC2, RPL9, HIP1R, RPL23A, DUSP6, OTUB2, FAU, ARPC3, SLAMF9, RPS20, CAMK2D, YEATS4, RPS24, SNHG8, RPSA, RPS9, SOX4, CCT2,
HCK, CYRIB, LIMD1, SEC61G, MLXIP, VPREB3, RPL13, RIPOR2, CTSS, ETS2, LSM3, IGKJ1, NDUFB8, CFL1, MYL6, SRP14, FAM117A, GPBP1, NACA, AKR1A1, CLTA, TES, NDUFA2, RALGPS2, SPG21,
SLC1A5, SELENOP, RFX5, EIF3H, ACP5, SERP1, PFN1, NOP53, CD180, CDK2AP2, ERO1B, EIF3F, FOS, DUSP2, EIF3I, PTGR1, RPL36AL, RPS17, PNP, NDUFA3, NDUFA11, RPL13A, MDH2, LY6D, H4C3,
EIF3E, ATP6AP1, ATL2, CMPK1, RPS11, RPL3, EIF3G, CDC25B, RPL39, DYNLL1, TMSB4X, GADD45B, ATP5MF, BTG2, SELENOT, THBD, CHCHD2, RPL24, NDUFB5, TRAF5, POLR2K, LYNX1, CD99, ST6GAL1, CORO1A,
DHX40, SDC4, LY86, CD53, VARS1, RPL18, RPS5, HAX1, CD79B, IFI30, GRK2, EGR1, RPL7A, EMID1, ZFPM1, RPL6, COX4I1, WAS, PYHIN1, SNRPG, CHORDC1, H2BC13, RPL34, EVI2B, ATP2A3,
HSPA2, RCHY1, COX6B1, RPS15A, RPL26, HSPA8, EMG1, CNN3, LXN, RPS3, EEF1B2, MYL4, RPLP2, RPL36A, ELK4, MS4A1, RPS25, ATP5PD, TMPRSS3, SYVN1, RPL35, MYO1G, PAFAH1B3, ITPR3, HNRNPM,
TRAM1, RPS21, POU2AF1, GRK6, RPL21, EGLN2, SWAP70, MAP4K1, KLF2, TRIB2, NDUFB11, TGFB1, SPIB, GDI1, IFT22, SLC15A4, RPL10, RPL7, RPS8, PDIA3, CALR, BRWD1, RPL35A, NDUFA6, HINT1,
NGDN, NEDD9, H1-2, LPXN, DOK3, COX7A2, IGHM, HSPH1, ESD, NDUFS2, CIB1, PLAC8, GADD45G, POLM, RPL28, CCT5, COPS9, SMAP2, NME2, GAS5, BANP, ELOB, CTSZ, CABLES2, H2AC25,
RPL27A, HNRNPC, PSMB3

Experiment: POU2AF1 MUT MOUSE GSE12356 CREEDSID GENE 598 DOWN
